Silenced gene: MED20
Species: Homo sapiens
Database: CM4AI KOLF21J CRISPRi Gene Perturbation Atlas, Harmonizome

Up-regulated genes (213):
C1orf122, IMPG1, SPDYE2B, NTRK1, RIBC1, GJB1, PAX4, LGSN, FOXG1, CD8B, PRDM5, RBM39, ZPR1, BMP5, FLI1, SEL1L2, IL7R, TTC16, RHCG, NOX1, HRG, GCSAM, H4C1, SLC1A6, PARVG,
SLA, GOT1L1, CCNI2, CNTN6, CRHR1, ZAN, LHFPL7, ROM1, CRACDL, CDCA5, RLBP1, C7orf57, ASCL2, PABPN1, SLC10A5, LOC107986837, CSF3R, VPS4B, KIF20A, LCN12, ATG4A, THSD8, SAXO4, SERPIND1, GABRR2,
WNT4, ZNF285, CEMP1, OR4M2, EGFLAM, UBE2G1, MUCL1, SGCG, CLDN5, S100G, CSRP3, KRT15, GAD1, CPM, VPREB3, C16orf54, IQCJ, TRIM60, SERPINA11, SPEM2, FPR3, PTH2, BTBD18, CLEC4D, PIGP,
APOBEC1, SPINK6, BEST2, TMEM45B, LRRN4CL, AICDA, PTPRH, DNAL4, STYXL2, KCNJ5, UPK1A, NLRP3, GADL1, RP1, MEPE, CAMK2A, FGF21, CLEC9A, ALOX15B, APOL6, HLF, SLC6A3, HMX1, SLC17A7, KIRREL2,
SHROOM1, NLRP14, KCNH2, NIPSNAP3B, ELK1, CCNB3, CBX5, SRPX2, NR4A3, TNFSF15, CDH10, PDIA2, POU2F1, TAS2R10, OR13A1, FRMD7, ENKUR, C13orf46, KLB, MED11, SULT6B1, HAP1, KCNA3, ABRA, PLPP3,
OR52E4, STAB1, SZT2, PABPC1L2B, SCGN, ACSM2A, PAPOLB, RBX1, ABHD1, P2RY8, PCDHA2, TRIM15, AIRE, WDR11, ITK, VSX2, FABP12, PLK5, LST1, LCN15, EMILIN1, MUC16, SLC43A2, STPG3, TACSTD2,
GIMAP2, FUNDC2, YEATS4, ACSM4, TUBAL3, LAIR1, B3GNT9, GSC2, H3C14, REC114, PRSS57, CDC42EP1, ALLC, MIXL1, MICOS10, CDK14, CHRNB2, FGF9, THUMPD2, TXLNB, H2AJ, GPER1, BDNF, RBBP8NL, GOLGA6L10,
C2CD4D, RAB27B, PRSS36, SCAMP4, SLC51B, CD36, WNT8A, PLET1, CHI3L1, EXOSC1, PCDHGA3, DDTL, RRH, LTBP2, AVPR1B, PSD4, SERPINB5, GML, LPAR2, GDAP1, LONP1, MAPK1, KCNH3, PLCD4, KRTAP5-11,
GOLGA6L7, DPP4, NHLH2, SOX18, GJB4, TEX35, CA7, GPR101, QNG1, SPHK1, ADAMTS12, EDN1, UBE4B
